# linc1270 experiment 54

Organism: Mus musculus
Source: LncRNA2Target, expression changes after lncRNA knockdown or overexpression

Genes that go up (37):
- Adcy2 (adenylate cyclase 2)
- Arid5a (AT-rich interaction domain 5A)
- Aup1 (ancient ubiquitous protein 1)
- Ccm2 (cerebral cavernous malformation 2)
- Churc1 (churchill domain containing 1)
- Cnn2 (calponin 2)
- Cpxm2 (carboxypeptidase X, M14 family member 2)
- Csrp1 (cysteine and glycine-rich protein 1)
- Ctsb (cathepsin B)
- Dcbld2 (discoidin, CUB and LCCL domain containing 2)
- Ece2 (endothelin converting enzyme 2)
- Fam219a (family with sequence similarity 219, member A)
- Fbxw8 (F-box and WD-40 domain protein 8)
- Fkrp (fukutin related protein)
- Flna (filamin, alpha)
- Gpr4 (G protein-coupled receptor 4)
- Il15ra (interleukin 15 receptor, alpha chain)
- Il6 (interleukin 6)
- Ilk (integrin linked kinase)
- Isg20 (interferon-stimulated protein)
- Jagn1 (jagunal vesicle mediated transporter 1)
- Msx1 (msh homeobox 1)
- Myh11 (myosin, heavy polypeptide 11, smooth muscle)
- Nr1h3 (nuclear receptor subfamily 1, group H, member 3)
- Nr2f6 (nuclear receptor subfamily 2, group F, member 6)
- Pdlim7 (PDZ and LIM domain 7)
- Pign (phosphatidylinositol glycan anchor biosynthesis, class N)
- Ptpn9 (protein tyrosine phosphatase, non-receptor type 9)
- Qsox1 (quiescin Q6 sulfhydryl oxidase 1)
- Rflnb (refilin B)
- Rhbdd2 (rhomboid domain containing 2)
- Rnf217 (ring finger protein 217)
- Smoc2 (SPARC related modular calcium binding 2)
- Stbd1 (starch binding domain 1)
- Tgfb1i1 (transforming growth factor beta 1 induced transcript 1)
- Tmem163 (transmembrane protein 163)
- Tph1 (tryptophan hydroxylase 1)

Genes that go down (20):
Ap1ar, Arnt, AU018091, Ccdc112, Clstn3, Cyrib, Depdc7, Echs1, Epn2, Hhex, Inpp5d, Klf15, Morc3, Nucks1, Rc3h2, Rnf126, Suz12, Tbc1d13, Tmem231, Zfp90
